gata4_21746915_heart_lof_mouse_gpl6246_gds3931
Mus musculus (genes given as human orthologs), Harmonizome dataset GEO Signatures of Differentially Expressed Genes for Transcription Factor Perturbations

Study: GDS3931
Link: http://www.ncbi.nlm.nih.gov/geo/query/acc.cgi?acc=GDS3931
Set type: transcription factor perturbation
Association: gene-transcription factor associations by differential expression of gene following perturbation of transcription factor
Measurement: gene expression by microarray

Increased expression (117):
- PHF13 (PHD finger protein 13)
- UQCRFS1 (ubiquinol-cytochrome c reductase, Rieske iron-sulfur polypeptide 1)
- RPL23 (ribosomal protein L23)
- ICE2 (interactor of little elongation complex ELL subunit 2)
- MAP3K9 (mitogen-activated protein kinase kinase kinase 9)
- WDFY1 (WD repeat and FYVE domain containing 1)
- WDR19 (WD repeat domain 19)
- SEC62 (SEC62 preprotein translocation factor)
- SH3BGR (SH3 domain binding glutamate rich protein)
- CCDC166 (coiled-coil domain containing 166)
- SUCLG1 (succinate-CoA ligase GDP/ADP-forming subunit alpha)
- ATP6V1G1 (ATPase H+ transporting V1 subunit G1)
- PTTG1 (PTTG1 regulator of sister chromatid separation, securin)
- EML2 (EMAP like 2)
- ATP5MF (ATP synthase membrane subunit f)
- CDC37 (cell division cycle 37, HSP90 cochaperone)
- CFAP184 (cilia and flagella associated protein 184)
- SPEF2 (sperm flagellar and cilia associated 2)
- OXTR (oxytocin receptor)
- MIR18A (microRNA 18a)
- RPL7A (ribosomal protein L7a)
- PRR3 (proline rich 3)
- AHNAK2 (AHNAK nucleoprotein 2)
- RIMKLB (ribosomal modification protein rimK like family member B)
- HSPA9 (heat shock protein family A (Hsp70) member 9)
- VDAC3 (voltage dependent anion channel 3)
- ZNF496 (zinc finger protein 496)
- TMEM70 (transmembrane protein 70)
- FAHD2A (fumarylacetoacetate hydrolase domain containing 2A)
- RBL2 (RB transcriptional corepressor like 2)
- RPL11 (ribosomal protein L11)
- ZNF616 (zinc finger protein 616)
- APOBR (apolipoprotein B receptor)
- FAM135B (family with sequence similarity 135 member B)
- SIX3 (SIX homeobox 3)
- FBXO9 (F-box protein 9)
- CNPY3 (canopy FGF signaling regulator 3)
- FAM76A (family with sequence similarity 76 member A)
- PDZD4 (PDZ domain containing 4)
- SCARNA17 (small Cajal body-specific RNA 17)
- CNTNAP3 (contactin associated protein family member 3)
- OFCC1 (orofacial cleft 1 candidate 1 (pseudogene))
- ERICH4 (glutamate rich 4)
- DBI (diazepam binding inhibitor, acyl-CoA binding protein)
- AGBL3 (AGBL carboxypeptidase 3)
- COPB2 (coat protein complex I subunit beta 2)
- ZNF507 (zinc finger protein 507)
- MOB2 (MOB kinase activator 2)
- DRC12 (dynein regulatory complex subunit 12 homolog)
- MCRS1 (microspherule protein 1)
- HDDC3 (HD domain containing 3)
- CHCHD2 (coiled-coil-helix-coiled-coil-helix domain containing 2)
- AKR1E2 (aldo-keto reductase family 1 member E2)
- RPL21 (ribosomal protein L21)
- ATP5MG (ATP synthase membrane subunit g)
- GORAB (golgin, RAB6 interacting)
- DCTPP1 (dCTP pyrophosphatase 1)
- DNAJC9 (DnaJ heat shock protein family (Hsp40) member C9)
- KLHL35 (kelch like family member 35)
- NOSIP (nitric oxide synthase interacting protein)
- NDUFS5 (NADH:ubiquinone oxidoreductase subunit S5)
- B4GALNT1 (beta-1,4-N-acetyl-galactosaminyltransferase 1)
- NPHP1 (nephrocystin 1)
- DLGAP1 (DLG associated protein 1)
- VAX1 (ventral anterior homeobox 1)
- HS3ST6 (heparan sulfate-glucosamine 3-sulfotransferase 6)
- RERGL (RERG like)
- RRAD (RRAD, Ras related glycolysis inhibitor and calcium channel regulator)
- TMEM74B (transmembrane protein 74B)
- CNNM3 (cyclin and CBS domain divalent metal cation transport mediator 3)
- SNORD14E (small nucleolar RNA, C/D box 14E)
- SPP1 (secreted phosphoprotein 1)
- PMCH (pro-melanin concentrating hormone)
- RASSF8 (Ras association domain family member 8)
- PSMC2 (proteasome 26S subunit, ATPase 2)
- NDUFB2 (NADH:ubiquinone oxidoreductase subunit B2)
- GDI1 (GDP dissociation inhibitor 1)
- NPFFR2 (neuropeptide FF receptor 2)
- COL26A1 (collagen type XXVI alpha 1 chain)
- TBX10 (T-box transcription factor 10)
- NKX6-1 (NK6 homeobox 1)
- DRC11 (dynein regulatory complex subunit 11)
- CHMP3 (charged multivesicular body protein 3)
- AVP (arginine vasopressin)
- ARC (activity regulated cytoskeleton associated protein)
- ZBBX (zinc finger B-box domain containing)
- HOXB8 (homeobox B8)
- PRSS51 (serine protease 51)
- CISD1 (CDGSH iron sulfur domain 1)
- GNG5 (G protein subunit gamma 5)
- DNAH9 (dynein axonemal heavy chain 9)
- ADK (adenosine kinase)
- RIMKLA (ribosomal modification protein rimK like family member A)
- CORO2A (coronin 2A)
- CARTPT (CART prepropeptide)
- SENP3 (SUMO specific peptidase 3)
- POLR1D (RNA polymerase I and III subunit D)
- STRAP (serine/threonine kinase receptor associated protein)
- CTSF (cathepsin F)
- SAMD10 (sterile alpha motif domain containing 10)
- ATP1A4 (ATPase Na+/K+ transporting subunit alpha 4)
- POU3F4 (POU class 3 homeobox 4)
- MYF6 (myogenic factor 6)
- DCST1 (DC-STAMP domain containing 1)
- RPL38 (ribosomal protein L38)
- SFN (stratifin)
- DUSP1 (dual specificity phosphatase 1)
- ACADL (acyl-CoA dehydrogenase long chain)
- OPN4 (opsin 4)
- ATP5PO (ATP synthase peripheral stalk subunit OSCP)
- HEBP1 (heme binding protein 1)
- UBE2V2 (ubiquitin conjugating enzyme E2 V2)
- LY6H (lymphocyte antigen 6 family member H)
- UGT1A1 (UDP glucuronosyltransferase family 1 member A1)
- XRCC4 (X-ray repair cross complementing 4)
- DYNLRB1 (dynein light chain roadblock-type 1)
- PROZ (protein Z, vitamin K dependent plasma glycoprotein)

Decreased expression (272):
STING1, USPL1, TNRC6B, SETD5, FUCA2, ZMPSTE24, SLC2A1, SH3GLB1, OGDHL, PRKN, NCS1, BROX, SLC4A7, TMCO2, NR2C2AP, ASPN, DLG5, ARPC1B, TMEM145, ITPKB, TRIM65, CA4, EIF4A1, ABCB6, VPS13B,
CHST2, FGL2, POLDIP2, INPP4A, PLCB3, RNF168, LGR6, CEP43, MTO1, MOXD1, ZNF565, ETF1, TAX1BP3, SNU13, CBY1, NCOA4, NSMAF, SCML2, ARHGEF3, MTX3, ACACB, CHPT1, PLS3, TRIP4, MXI1,
NRDC, TOX4, MED9, ADAMTS9, NFKBIB, XPO5, APPBP2, PPP2R5D, TIMELESS, FRZB, MYCBP2, MBNL1, CALHM2, MTCL1, APC, TMX1, CSTF3, B3GALT6, ZNF609, MRTFB, PLXNA1, AAAS, ZPR1, FBXO22, TAOK2,
METAP1, DNAJC13, CDK18, P4HA1, MGAT5, FSTL4, EFHD1, PLCB4, ENTPD4, TBC1D1, SDCBP, SLC35A5, PEAK1, ARMC1, ANK2, CDC16, CSRP1, MPEG1, FKBP14, EFR3B, DEXI, RAP1B, SENP1, GSK3B, GDF15,
ATG12, MMD2, FMNL2, HEG1, ZNF462, MAN2B2, SH3BP5, GHITM, HSP90AA1, KLF3, NOAZFP, DDHD1, MIR93, PDGFRL, AFTPH, XCL1, TCTN1, COQ2, EEIG2, RPS6KA3, CYB5R3, STX16, TESK1, ANO10, HNRNPH1,
DAG1, ABLIM1, GABARAP, PHLDA3, RAB11A, TJP3, PNKD, FSD2, TRAK2, IDS, BLTP1, ELOA, SLC71A2, MCM6, DCBLD2, DEPTOR, HK1, RARA, GIT1, MFSD11, B3GLCT, KNG1, KANSL1L, VWA3B, ARFGAP1,
DARS1, MTPAP, ARHGEF5, CEP97, CD300LD, ISLR, AHSP, PPIP5K2, CNDP1, B3GALT2, QRSL1, WASF2, CARHSP1, ZDHHC8, PLEKHA3, FN3KRP, CNN3, ANKRD49, ARHGAP31, ARNT, PDLIM1, SLC52A3, CORO6, EGLN1, VSTM4,
CREB3L1, TYK2, RFTN1, LPCAT3, RNPEP, GPS2, ZDHHC9, EIF1, SRI, NME6, RCOR1, COQ9, RPH3AL, SKA2, P2RY2, HMGXB3, WDR26, ILF3, PPP1R21, PKD1, OR2A14, NEK9, REEP4, EXOC5, COPS8,
SOS1, RNF123, HDAC1, TMEM97, YIPF5, CNNM1, HCCS, COL6A3, TPGS2, MAPK3, EIF3L, MED13L, DENND4A, SCD5, MED23, MRPL49, FGF11, LSM6, IFI16, ALG12, GPR17, KBTBD11, IARS1, SCP2, CRYBG3,
ZNF14, COMMD7, MKRN2OS, VMAC, RPL5, RPS15A, POLR1C, LAS1L, CCNH, CCDC93, PSMC3, SYCE1, CACNA1H, MEPCE, LEFTY1, AIRN, SIRAL2, PHLDB3, SELENBP1, DNAH10, COX4I1, CAMK2B, NRDE2, MIR491, SNRPE,
TNFSF9, MYBL2, DLX2, PAX1, ARF6, MIR200A, PAM16, METTL27, IQUB, ABAT, SPATC1L, SLC39A4, VPS13A, ZNF428, PPEF2, TMEM121, CCT5, FHAD1, TMEM37, MYLIP, ANKRD55, OR11H4
